Set: Iopanoic-Acid
Species: Homo sapiens
Database: Enrichr library LINCS L1000 Chem Pert Consensus Sigs
Set type: genes differentially expressed after treatment with a drug or compound
Resource: https://maayanlab.cloud/sigcom-lincs/#/Download

Up-regulated or higher (248):
A2M, ABAT, ACTA2, ACTG2, ADAR, ADD3, ADIRF, ADO, AGPAT5, ALDH4A1, ANGPT2, ANO1, ANXA5, ANXA6, APOD, AREG, ARHGDIB, ARHGEF6, ARL6IP1, ASB13, ASPN, ATG3, ATP2B4, AZGP1, BBX,
BCHE, BPHL, CALCA, CANT1, CAV1, CCDC86, CCND2, CCNF, CD34, CD9, CD93, CD99, CDC20, CEBPD, CHSY1, CLEC11A, CLNS1A, COG2, COL15A1, COL3A1, CORO1A, CP, CPM, CRIP1, CRISPLD2,
CSTA, CX3CR1, CXCL14, CYB5A, CYP4B1, DEPP1, DET1, DEXI, DNAJA3, DPP4, DPYSL2, ECI2, ECM2, ELOVL5, EMP2, ENOPH1, F13A1, FABP4, FABP5, FAM120A, FERMT1, FGF1, FHOD3, FKBP5, FMO5,
FST, FSTL1, G0S2, G3BP1, GALNT10, GATA3, GCA, GLG1, GLRX5, GLT8D1, GLUL, GOLIM4, GPC3, GPM6B, GREB1, GUCY1A1, HEY1, HILPDA, HLA-B, HLA-E, HLA-F, HMOX2, HOMER2, HOPX, HPGD,
HSD17B2, IFI27, IFI44L, IFI6, IFIT1, IKZF1, IL1B, IL1RN, IL6R, ITM2A, JADE2, KCTD3, KIF13B, KLF2, KLF6, KLF9, KRAS, KRT14, KRT19, KRT5, LAPTM5, LCP2, LHFPL6, LPL, LRRC15,
LRRC17, LTBP1, LTBP3, LTF, LUM, MAOA, MAOB, MAP3K6, MATN2, MBNL1, MERTK, MFAP5, MGP, MKNK2, MLPH, MME, MSMB, MSX1, MT1HL1, MT1X, MTUS1, MUC1, MX1, MYBPC1, MYH11,
MYL9, NAT1, NBPF10, NDN, NFIB, NFKBIA, NID1, NOL3, NPY1R, NRN1, NSD2, NT5E, OAS3, OGN, OLFML2B, ORM1, OXA1L, PACSIN2, PCOLCE2, PDGFRL, PDPK1, PHC2, PHF11, PIK3R1, PIP,
PLN, PMP2, POSTN, PPP2R5E, PRKCD, PROM1, PTCH1, PTPRE, PTPRZ1, PTTG1IP, PWP1, PXDN, RAB25, RAMP1, RASSF4, RET, RFC5, RHOC, RNF4, ROCK1, RPL10, RPS26, RPS4Y1, RUNX1, S100A8,
S100A9, SCGB2A2, SEC14L2, SELE, SELENOP, SEPHS1, SERPINA3, SERPINE1, SERPINF1, SFRP4, SLA, SLC26A2, SLC27A3, SLC39A14, SLC39A6, SLC43A1, SMARCA1, SMARCD2, SNX7, SOD2, SORD, SPARC, SPARCL1, SPINK1, SRPX,
SRPX2, ST3GAL5, STEAP1, STK10, STK39, SYBU, TGFBR3, THAP12, THBS4, TIMP3, TMC5, TMEM204, TNFAIP6, TSC22D3, TXNIP, TYRP1, UAP1, UTP14A, VPS35, XPO7, ZBTB16, ZFP36L2, ZW10

Down-regulated or lower (244):
GABARAPL1, AKR1C2, ID1, HSPA6, RAB32, NPAS2, LAPTM4B, SC5D, GABRE, JUND, IGFBP2, TMEM158, TFEC, SMAD7, DNAJB4, RARRES1, TDO2, PYCR1, KLF4, NR4A2, AKR1C1, CCN2, SGK1, ALDH3A1, CEMIP,
GRIA2, CDKN1C, BICC1, IGFBP3, AKR1C3, PCK1, KRT18, HSPH1, TNFRSF11B, DMXL2, PCSK1, KLK6, QSOX1, BDNF, MARCO, FSD1, TM4SF1, GFPT1, ST6GALNAC5, DST, PHLDA1, SLC38A1, SLC34A2, BASP1, TLE4,
CD55, MYRF, FBXO21, HOXD1, DOK5, SEL1L3, TRIB3, TARP, MAGEA3, DRAM1, SQLE, FADS1, GDF15, DHCR24, ATP6V1D, HMOX1, DLX2, DNAJC6, GNAS, GSTP1, GLIPR1, CPA4, EMX2, HYOU1, BANK1,
BTBD3, KLK11, POU2AF1, RAPGEF2, SLC7A11, STK26, GPRC5A, TRIP6, AKR1B10, NELL2, HPSE, IFRD1, SLC35F2, COXFA4, PDZK1IP1, MAP7, GNG11, TNFRSF21, SPR, CHD7, UBQLN2, AHR, LEF1, CYB5R2, LCN2,
IER3, CDC42EP3, ATF3, PRSS21, HSPA4, MS4A1, KLK8, CDH6, JCHAIN, MSLN, SOSTDC1, CHMP4A, HLA-DQA1, ACP5, ATP9A, ZSCAN31, DEFA5, AK1, RASGRP1, TFRC, ATP2B1, FTH1, CPS1, IPCEF1, MDFIC,
KLK7, ALOX5, CTSZ, KYNU, DNAJB6, HACD1, RNF167, SLC7A5, HTATIP2, QPRT, SLC16A4, HK2, NPTX2, SPON1, TNNT1, FOLR1, G6PD, FOSL1, IGF2BP3, ASNS, HERPUD1, LYPD1, AMIGO2, CYBA, TGM2,
SQSTM1, TCEA2, SPCS3, TUBA4A, CCN1, LXN, ENC1, PPFIBP2, P3H2, WFDC2, CYFIP2, DUOX2, AMOTL2, MAGEA6, SEMA3B, ATP10B, CYBRD1, CASP10, ZDHHC4, CPVL, CD40, MUC16, CDH2, ARL4C, PERP,
LIMCH1, BEX1, SLCO4A1, WT1, MUC5B, ZBED2, NTS, SCD, RFK, NT5DC2, ENO3, ADA2, TSC22D2, DAB2, NFATC3, PDGFC, SLC3A2, VEGFA, CDKN1A, CLIC5, P2RX5, SIK1, TPD52L1, HSPB8, PLAC8,
GLS, ARL4A, CHI3L1, L1CAM, ELF3, HOXB6, OLR1, UBR4, SNX13, CDH17, ID4, MEIS1, EFNB3, AQP3, SLC39A8, ARHGAP29, FOXF1, MET, TGFBI, PIM1, OSBPL10, SLCO1B3, MSMO1, KCNJ2, AKR1B1,
PLK2, FOXF2, HMGCS1, MAGEH1, SST, MYL6B, RETREG1, CEACAM7, ITPRID2, PRAME, RUBCNL, RTN2, DNAJB9, ALDH1A1, CYCS, EPHA2, EREG, PRKACB, DNAJB2
